# Analysis Tr1 Tregs Il10Neg GSE125504 1

Organism: Homo sapiens
Source: Enrichr library RNAseq Automatic GEO Signatures Human
Set type: genes differentially expressed between conditions of a GEO RNA-seq study

Up-regulated or higher (250):
SLC27A2, NCS1, NPM1, UBA2, DNAJA1, ASNSD1, NUCLEOLIN, PRDM1, CELF2, CCL20, EIF4G3, GTF2F2, KIF3B, EIF3J, ACTR3, EIF2S1, MGAT5, TAB2, NETO2, OLA1, AIM2, LTV1, SET, METAP2, HSPH1,
PPAT, CHORDC1, SLC19A2, DESI2, SEPTIN11, PNP, ICOS, NOL10, STX1A, G3BP1, SYNCRIP, CCT2, TMEM273, SLC35F2, HSP90B1, PHTF2, PITPNB, API5, SNRPB2, HOMER1, ATP1B3, GALNT4, IL26, UTP20, CRY1,
UBXN10, VDR, IL10, MRPS35, SLA, GPR183, SEMA7A, CTNNA1, DPY19L1, PSMA1, PSMD14, HSPD1, TNIP3, LRRFIP2, CAPZA1, TMED5, MAP3K8, CDK6, DSE, NIFK, GLO1, KPNA4, POC1B, SLAMF1, MAPRE1,
BMS1, MAPK6, PUM3, TRAM1, MPHOSPH6, TSLIG3A, ADK, CYCS, CALM1, GFPT1, BZW1, RBPJ, RAB1A, CD28, RAP1B, DENND1B, SSR1, ATF6, OSBPL3, SRPRB, COX20P1, ACSL4, HDAC2, CTSC, LYAR,
TXNDC5, PSMD1, WDR43, SRP72, RNF19A, KPNA2, GNL3, RNF2, SLC39A6, ST7, PAK1IP1, RAPH1, RDX, RXRA, KLF10, TMEM39A, ZMPSTE24, EIF2S2, PUS7, SELENOT, CCT8, GCLC, IPO5, CD58, FAM3C,
KPNA3, TFRC, EPAS1, WDR12, HSPA9, FAM241A, OSM, AK4, PPIL1, RGS16, MFSD2A, SHLD2, PLAUR, CCDC47, PWP1, SPRED2, KIF2A, GCNT1, IL6R, ABHD5, ACACA, LMO4, PIK3CG, CTPS1, CTD-2319I12.10,
GTPBP4, MTMR2, SLC16A1, CTLA4, HSP90AA1, AGFG1, XRCC5, CAPRIN1, METRNL, NDFIP2, TMED7, TPM4, CANX, LRPPRC, ZBED2, MCM6, CCR5, SRGN, CORO7-PAM16, GLUD1, DNAJB9, ELL2, TCP1, SEL1L3, DDX1,
NAMPT, ZEB2, IL2RA, GNL2, TSR1, STRIP2, NUDCD1, TMED2, NUS1, PPP4R2, PNO1, PRKDC, RHEB, ERI1, LARP4, SLC2A1, TFAM, UFM1, MAF, FARSB, RIOK1, ARL8B, CCR2, SEC24A, TOMM70,
NAA50, QTMAN, TRMT6, OSTF1, PRELID3B, GALM, EMP1, ANXA2, MDFIC, GFM1, PDIA6, IPO7, AGPS, SMIM15, PSMD12, MCTP2, EIF4E, SEC24D, PICALM, CCT6A, GSPT1, RAB27A, PPP2CA, RRP15, CLTC,
BCCIP, EIF2B3, DUSP6, CD40LG, MAK16, SLC39A14, CYRIB, GALNT10, F5, UBA5, UBE2D1, DCAF13, ARL5A, SNX10, VTA1, ELK3, TFB2M, TENT5C, RP11-665C16.9, SEH1L, HSD17B12, PFDN2, GRPEL1, DDX21, PAM

Down-regulated or lower (250):
DBP, TMEM8B, PTPRO, ARHGAP45, EFEMP2, CAPS, CACNA1I, PARVG, CMTM8, SGSM2, RBMS2, ICA1, SEMA3G, CBX4, RP5-1187M17.10, PHF1, RNPEPL1, PLCH2, MPP2, H1-10, ING4, WNT10B, ZNF775, ARRDC5, GPA33,
PHGDH, BBS2, SALL2, D2HGDH, ITPKB, SLC12A7, SLC8B1, PLAC8, MROH1, SIPA1, DDB2, NPEPL1, PLA2G6, RP11-274B21.3, SMPD3, ZBP1, SPPL2B, JMJD7-PLA2G4B, MAL, POU6F1, MAPK8IP3, HEMK1, RTP4, VIPR1, MST1P2,
USF1, ZSCAN18, UAP1L1, IGFBP2, KLF2, ARHGAP33, CASTOR3P, IL11RA, PPOX, ACP5, RAB43, IL16, PASK, GAA, PIDD1, VWA5A, LGALS17A, GNG7, CTD-2207O23.3, TMEM198B, NLRP1, NATD1, SCML4, DGLUCY, FBXO44,
FGD3, UBA7, FAM13A, PLCD1, DACT1, AGRN, PRR12, SGSH, SLC35E2B, MKRN1, SDK1, NEURL3, FBXL8, ENGASE, MYO15B, IDH2, SPEG, ADA2, DYRK1B, FXYD7, TRADD, CLDN15, LMNTD2, KLHL22, IFIT2,
PRMT2, PNRC1, ANKZF1, EEIG1, SLC2A4RG, PRAG1, FRAT1, ABHD4, NLRC5, BBC3, EDAR, LAYN, LIME1, CD27, ZNF815P, PLXDC1, DHRS3, LYRM9, SLC26A11, GPRASP1, EPHX1, FBF1, PTGIR, TMTC2, NUAK2,
S1PR4, HDAC5, FBXL16, RIPOR2, NOD1, LMBR1L, SNPH, PPP1R3E, EPHX2, C3orf18, SORL1, CCHCR1, RHPN1, CALY, STIMATE-MUSTN1, GRK5, TNK2, PIK3IP1, IQCN, ZNF862, PBXIP1, TCF7, ZBTB4, NUB1, PLEKHA4,
IKBKE, TRIM22, LINGO3, CSAD, MRI1, GTF2IRD2B, TYSND1, SFI1, FGF11, AJM1, SLC25A45, LY9, OSBPL7, IL4R, PSD, CALCOCO1, KIFC2, U2AF1L4, ADD2, CPT1B, LMTK3, ADHFE1, BTBD2, PNPLA7, TAGAP,
PPP2R3B, OBSCN, MEOX1, PARP10, SDK2, EXD3, LRCH4, AMDHD2, AK1, DHRS1, SESN3, KMT5C, GIMAP6, TMEM175, CTB-133G6.1, TMIGD2, SLAMF6, RP11-514P8.6, TMEM143, SLC25A23, SLFN13, YPEL3, RNF166, SLC25A42, FCRL3,
ADAMTS10, ANO9, TPM2, GPR55, LEF1, PLD3, LDLRAP1, IFFO1, ABCA7, FBLN5, TAFA2, UBASH3A, TMEM63A, GPR155, TMEM119, PFKFB4, TCEA3, TEPSIN, NFIX, MXD4, NCKAP5L, DPEP2, PATL2, FAAH2, LIMD2,
BTN3A2, THBS3, APBA2, GGT7, GSTM2, CBX7, SLC44A2, MEGF6, ACBD4, ZER1, MARCHF8, GPSM3, MOV10, TCF19, MFGE8, SPSB3, MARCHF9, PRSS53, HEXD, ABTB1, TBC1D1, RASGRP2, LMF2, PAQR8, CACNA2D2

Study: GSE125504
